Gene set: BRD-K84881516_Thiophene-2-carboxylic acid benzothiazol-2-ylamide MLS-0446110.0001_A375_24.0_h_10.0_um
Species: Homo sapiens
Database: Harmonizome dataset LINCS L1000 CMAP Signatures of Differentially Expressed Genes for Small Molecules
Set type: small molecule perturbation
Association: gene-small molecule associations by differential expression of gene following small molecule perturbation
Measurement: gene expression by L1000 assay

Increased expression (57):
- IRAG2 (inositol 1,4,5-triphosphate receptor associated 2)
- TGFA (transforming growth factor alpha)
- 1060P11.3
- PDIA3 (protein disulfide isomerase family A member 3)
- IGFBP5 (insulin like growth factor binding protein 5)
- CA2 (carbonic anhydrase 2)
- VEGFA (vascular endothelial growth factor A)
- S100P (S100 calcium binding protein P)
- TRD (T cell receptor delta locus)
- TXNIP (thioredoxin interacting protein)
- TMEM158 (transmembrane protein 158)
- SLC6A14 (solute carrier family 6 member 14)
- PITPNC1 (phosphatidylinositol transfer protein cytoplasmic 1)
- BACE2 (beta-secretase 2)
- SLC7A8 (solute carrier family 7 member 8)
- CD74 (CD74 molecule)
- NUPR1 (nuclear protein 1, transcriptional regulator)
- RAB25 (RAB25, member RAS oncogene family)
- SOCS2 (suppressor of cytokine signaling 2)
- SCUBE2 (signal peptide, CUB domain and EGF like domain containing 2)
- EDEM1 (ER degradation enhancing alpha-mannosidase like protein 1)
- RBP1 (retinol binding protein 1)
- SLC16A1 (solute carrier family 16 member 1)
- CRABP2 (cellular retinoic acid binding protein 2)
- SUSD4 (sushi domain containing 4)
- S100A8 (S100 calcium binding protein A8)
- POU2AF1 (POU class 2 homeobox associating factor 1)
- TSPAN7 (tetraspanin 7)
- CCL4 (C-C motif chemokine ligand 4)
- H2BC8 (H2B clustered histone 8)
- PTPRN2 (protein tyrosine phosphatase receptor type N2)
- MAOA (monoamine oxidase A)
- CPE (carboxypeptidase E)
- PLVAP (plasmalemma vesicle associated protein)
- RAMP1 (receptor activity modifying protein 1)
- COLEC12 (collectin subfamily member 12)
- ARG2 (arginase 2)
- IGFBP2 (insulin like growth factor binding protein 2)
- CD79A (CD79a molecule)
- ZFP36L1 (ZFP36 like 1 zinc finger CCCH-type)
- TRDV3 (T cell receptor delta variable 3)
- PEG3 (paternally expressed 3)
- TRIB2 (tribbles pseudokinase 2)
- NELL2 (neural EGFL like 2)
- RGCC (regulator of cell cycle)
- NCAM1 (neural cell adhesion molecule 1)
- CD200 (CD200 molecule)
- LAMP1 (lysosome associated membrane protein 1)
- SFRP1 (secreted frizzled related protein 1)
- ELANE (elastase, neutrophil expressed)
- EXT1 (exostosin glycosyltransferase 1)
- MS4A3 (membrane spanning 4-domains A3)
- HLA-B (major histocompatibility complex, class I, B)
- MMP9 (matrix metallopeptidase 9)
- CLC (Charcot-Leyden crystal galectin)
- FXYD3 (FXYD domain containing ion transport regulator 3)
- BEX1 (brain expressed X-linked 1)

Decreased expression (136):
- GOLT1B (golgi transport 1B)
- RPP25 (ribonuclease P/MRP subunit p25)
- TFAM (transcription factor A, mitochondrial)
- CLIC5 (CLIC family member 5)
- SGCE (sarcoglycan epsilon)
- GOLPH3 (golgi phosphoprotein 3)
- HPRT1 (hypoxanthine phosphoribosyltransferase 1)
- YWHAE (tyrosine 3-monooxygenase/tryptophan 5-monooxygenase activation protein epsilon)
- RECQL (RecQ like helicase)
- CHMP4A (charged multivesicular body protein 4A)
- CXCL14 (C-X-C motif chemokine ligand 14)
- DAB2 (DAB adaptor protein 2)
- NNT (nicotinamide nucleotide transhydrogenase)
- ECT2 (epithelial cell transforming 2)
- DYNLT3 (dynein light chain Tctex-type 3)
- LUM (lumican)
- PSMG1 (proteasome assembly chaperone 1)
- TFRC (transferrin receptor)
- KIF2C (kinesin family member 2C)
- ATF1 (activating transcription factor 1)
- PAIP1 (poly(A) binding protein interacting protein 1)
- BICC1 (BicC family RNA binding protein 1)
- RALA (RAS like proto-oncogene A)
- S100A11 (S100 calcium binding protein A11)
- SRSF11 (serine and arginine rich splicing factor 11)
- PRPF4 (pre-mRNA splicing tri-snRNP complex factor PRPF4)
- DLD (dihydrolipoamide dehydrogenase)
- LACTB2 (lactamase beta 2)
- ZBTB35 (zinc finger and BTB domain containing 35)
- ATP6V1G1 (ATPase H+ transporting V1 subunit G1)
- KLHDC2 (kelch domain containing 2)
- IDH3A (isocitrate dehydrogenase (NAD(+)) 3 catalytic subunit alpha)
- CCNB1 (cyclin B1)
- PAICS (phosphoribosylaminoimidazole carboxylase and phosphoribosylaminoimidazolesuccinocarboxamide synthase)
- MPZL1 (myelin protein zero like 1)
- RPS11 (ribosomal protein S11)
- IGF1R (insulin like growth factor 1 receptor)
- TMEM165 (transmembrane protein 165)
- GGT1 (gamma-glutamyltransferase 1)
- NRIP1 (nuclear receptor interacting protein 1)
- NFIB (nuclear factor I B)
- TFPI2 (tissue factor pathway inhibitor 2)
- SUCLA2 (succinate-CoA ligase ADP-forming subunit beta)
- SLC39A8 (solute carrier family 39 member 8)
- TNS3 (tensin 3)
- TGFBR2 (transforming growth factor beta receptor 2)
- MTHFD2 (methylenetetrahydrofolate dehydrogenase (NADP+ dependent) 2, methenyltetrahydrofolate cyclohydrolase)
- EBNA1BP2 (EBNA1 binding protein 2)
- TXNDC9 (thioredoxin domain containing 9)
- NIPSNAP2 (nipsnap homolog 2)
- SNAPC5 (small nuclear RNA activating complex polypeptide 5)
- NUP98 (nucleoporin 98 and 96 precursor)
- GGH (gamma-glutamyl hydrolase)
- GSPT2 (G1 to S phase transition 2)
- IGFBP7 (insulin like growth factor binding protein 7)
- IL18 (interleukin 18)
- LXN (latexin)
- SYNM (synemin)
- CRYZ (crystallin zeta)
- KRT14 (keratin 14)
- ATP2B1 (ATPase plasma membrane Ca2+ transporting 1)
- ETNK1 (ethanolamine kinase 1)
- RRP1B (ribosomal RNA processing 1B)
- LY75 (lymphocyte antigen 75)
- GLS (glutaminase)
- MAD2L1 (mitotic arrest deficient 2 like 1)
- EIF1AX (eukaryotic translation initiation factor 1A X-linked)
- OXCT1 (3-oxoacid CoA-transferase 1)
- PIK3R1 (phosphoinositide-3-kinase regulatory subunit 1)
- DKK1 (dickkopf Wnt signaling pathway inhibitor 1)
- AHR (aryl hydrocarbon receptor)
- AREG (amphiregulin)
- NUP62 (nucleoporin 62)
- MET (MET proto-oncogene, receptor tyrosine kinase)
- PNMA8A (PNMA family member 8A)
- CCNB2 (cyclin B2)
- PEG10 (paternally expressed 10)
- USP1 (ubiquitin specific peptidase 1)
- RPS6KA3 (ribosomal protein S6 kinase A3)
- CRYAB (crystallin alpha B)
- DLGAP5 (DLG associated protein 5)
- STRN3 (striatin 3)
- ADGRG6 (adhesion G protein-coupled receptor G6)
- ARMCX2 (armadillo repeat containing X-linked 2)
- MGLL (monoglyceride lipase)
- EPB41L2 (erythrocyte membrane protein band 4.1 like 2)
- PLS3 (plastin 3)
- CRK (CRK proto-oncogene, adaptor protein)
- ATP6V0B (ATPase H+ transporting V0 subunit b)
- OSBPL9 (oxysterol binding protein like 9)
- LYPLA1 (lysophospholipase 1)
- SGK1 (serum/glucocorticoid regulated kinase 1)
- LPAR1 (lysophosphatidic acid receptor 1)
- DDX17 (DEAD-box helicase 17)
- ANXA5 (annexin A5)
- XPO1 (exportin 1)
- PPA1 (inorganic pyrophosphatase 1)
- OAT (ornithine aminotransferase)
- IFT25 (intraflagellar transport 25)
- CETN3 (centrin 3)
- KIF14 (kinesin family member 14)
- PLEKHB2 (pleckstrin homology domain containing B2)
- SOAT1 (sterol O-acyltransferase 1)
- ALCAM (activated leukocyte cell adhesion molecule)
- MARCKS (myristoylated alanine rich protein kinase C substrate)
- ATP6V0E1 (ATPase H+ transporting V0 subunit e1)
- PHF20 (PHD finger protein 20)
- ITGB5 (integrin subunit beta 5)
- SLC25A4 (solute carrier family 25 member 4)
- PBK (PDZ binding kinase)
- TOP2A (DNA topoisomerase II alpha)
- THBS1 (thrombospondin 1)
- ERBB3 (erb-b2 receptor tyrosine kinase 3)
- TM4SF1 (transmembrane 4 L six family member 1)
- CDKN1B (cyclin dependent kinase inhibitor 1B)
- CD59 (CD59 molecule (CD59 blood group))
- TSPAN13 (tetraspanin 13)
- TSPAN3 (tetraspanin 3)
- EIF5A (eukaryotic translation initiation factor 5A)
- PTGDS (prostaglandin D2 synthase)
- ABCC4 (ATP binding cassette subfamily C member 4 (PEL blood group))
- ELP1 (elongator acetyltransferase complex subunit 1)
- FKBP3 (FKBP prolyl isomerase 3)
- SNAPC1 (small nuclear RNA activating complex polypeptide 1)
- SACS (sacsin molecular chaperone)
- BNIP3 (BCL2 interacting protein 3)
- SMNDC1 (survival motor neuron domain containing 1)
- PAPSS2 (3'-phosphoadenosine 5'-phosphosulfate synthase 2)
- SERBP1 (SERPINE1 mRNA binding protein 1)
- RAD1 (RAD1 checkpoint DNA exonuclease)
- RCN2 (reticulocalbin 2)
- FABP4 (fatty acid binding protein 4)
- ARPP19 (cAMP regulated phosphoprotein 19)
- NAT1 (N-acetyltransferase 1)
- SLC30A5 (solute carrier family 30 member 5)
- PLCB4 (phospholipase C beta 4)
